Gene list: metronidazole-2003
Species: Homo sapiens
Database: Harmonizome dataset CMAP Signatures of Differentially Expressed Genes for Small Molecules
Set type: small molecule perturbation
Association: gene-small molecule associations by differential expression of gene following small molecule perturbation
Measurement: gene expression by microarray

Increased expression (100):
- ABCB6 (ATP binding cassette subfamily B member 6 (LAN blood group))
- ACTC1 (actin alpha cardiac muscle 1)
- ACTN2 (actinin alpha 2)
- ADCY9 (adenylate cyclase 9)
- ADORA2B (adenosine A2b receptor)
- AFF2 (ALF transcription elongation factor 2)
- AKAP13 (A-kinase anchoring protein 13)
- ANKRD12 (ankyrin repeat domain 12)
- APBA2 (amyloid beta precursor protein binding family A member 2)
- APOM (apolipoprotein M)
- ARHGAP4 (Rho GTPase activating protein 4)
- ATAT1 (alpha tubulin acetyltransferase 1)
- BTRC (beta-transducin repeat containing E3 ubiquitin protein ligase)
- C2CD2L (C2CD2 like)
- CA7 (carbonic anhydrase 7)
- CCHCR1 (coiled-coil alpha-helical rod protein 1)
- CDC14B (cell division cycle 14B)
- CFAP74 (cilia and flagella associated protein 74)
- CHRNA2 (cholinergic receptor nicotinic alpha 2 subunit)
- CLIC4 (CLIC family member 4)
- CRHR2 (corticotropin releasing hormone receptor 2)
- CYB561 (cytochrome b561)
- DMBT1 (deleted in malignant brain tumors 1)
- DNAJC3 (DnaJ heat shock protein family (Hsp40) member C3)
- DTX4 (deltex E3 ubiquitin ligase 4)
- EFEMP2 (EGF-like fibulin extracellular matrix protein 2)
- ELOC (elongin C)
- ERCC6 (ERCC excision repair 6, chromatin remodeling factor)
- FAM89B (family with sequence similarity 89 member B)
- FBXO41 (F-box protein 41)
- FGD1 (FYVE, RhoGEF and PH domain containing 1)
- FUT6 (fucosyltransferase 6)
- GALR3 (galanin receptor 3)
- GLS (glutaminase)
- GNG3 (G protein subunit gamma 3)
- GP1BA (glycoprotein Ib platelet subunit alpha)
- GRB7 (growth factor receptor bound protein 7)
- GTF3C1 (general transcription factor IIIC subunit 1)
- GTPBP1 (GTP binding protein 1)
- HBB (hemoglobin subunit beta)
- HLA-DQB1 (major histocompatibility complex, class II, DQ beta 1)
- HMGN5 (high mobility group nucleosome binding domain 5)
- HTR4 (5-hydroxytryptamine receptor 4)
- IGKV1D-13 (immunoglobulin kappa variable 1D-13)
- INE1 (inactivation escape 1)
- INTS7 (integrator complex subunit 7)
- KDELR3 (KDEL endoplasmic reticulum protein retention receptor 3)
- KIF5A (kinesin family member 5A)
- KLF5 (KLF transcription factor 5)
- KRIT1 (KRIT1 ankyrin repeat containing)
- KRT86 (keratin 86)
- LILRA6 (leukocyte immunoglobulin like receptor A6)
- LMNA (lamin A/C)
- LZTS3 (leucine zipper tumor suppressor family member 3)
- MAGED2 (MAGE family member D2)
- MAGEF1 (MAGE family member F1)
- MAP1A (microtubule associated protein 1A)
- MFNG (MFNG O-fucosylpeptide 3-beta-N-acetylglucosaminyltransferase)
- MID2 (midline 2)
- MOB3B (MOB kinase activator 3B)
- MUL1 (mitochondrial E3 ubiquitin protein ligase 1)
- MXD4 (MAX dimerization protein 4)
- NCR2 (natural cytotoxicity triggering receptor 2)
- NKX3-1 (NK3 homeobox 1)
- NTRK3 (neurotrophic receptor tyrosine kinase 3)
- NXPH3 (neurexophilin 3)
- PCDH7 (protocadherin 7)
- PCIF1 (phosphorylated CTD interacting factor 1)
- PGC (progastricsin)
- PIGR (polymeric immunoglobulin receptor)
- PLEKHG6 (pleckstrin homology and RhoGEF domain containing G6)
- POTEKP (POTE ankyrin domain family member K, pseudogene)
- PPP1R13L (protein phosphatase 1 regulatory subunit 13 like)
- PPP1R17 (protein phosphatase 1 regulatory subunit 17)
- PRKAR2A (protein kinase cAMP-dependent type II regulatory subunit alpha)
- PRR14L (proline rich 14 like)
- PVR (PVR cell adhesion molecule)
- RNF39 (ring finger protein 39)
- RPAP1 (RNA polymerase II associated protein 1)
- RWDD3 (RWD domain containing 3)
- SAG (S-antigen visual arrestin)
- SEMA5A (semaphorin 5A)
- SLC49A3 (solute carrier family 49 member 3)
- SNX11 (sorting nexin 11)
- SOD3 (superoxide dismutase 3)
- SPDEF (SAM pointed domain containing ETS transcription factor)
- STAT4 (signal transducer and activator of transcription 4)
- STN1 (STN1 subunit of CST complex)
- SUGP1 (SURP and G-patch domain containing 1)
- SULT1B1 (sulfotransferase family 1B member 1)
- SUOX (sulfite oxidase)
- SYN2 (synapsin II)
- TMEM74B (transmembrane protein 74B)
- TNFRSF25 (TNF receptor superfamily member 25)
- UNC5B (unc-5 netrin receptor B)
- USF2 (upstream transcription factor 2, c-fos interacting)
- UTP25 (UTP25 small subunit processome component)
- YIPF4 (Yip1 domain family member 4)
- ZNF783 (zinc finger protein 783)
- ZNF821 (zinc finger protein 821)

Decreased expression (99):
AAAS, ABITRAM, AGO3, AHR, ANKRA2, APH1A, APOBR, ASCC1, BATF, BBC3, BCCIP, BCL10, CAPN1, CDC73, CDK2AP1, CLK3, CLN6, CLPB, CNPY3, CTSK, DBF4, DENND4A, DERA, DHX8, DMXL1,
EFL1, FBXW4, FOXM1, H2BC12L, HARS1, HIRA, IARS2, IFITM3, IMPACT, ITGA5, KCTD9, KIFC1, KIZ, KRABD4, LBR, LMAN2L, LPCAT1, MAGOHB, MAPK10, MTHFS, MXRA7, NADSYN1, NDE1, NHEJ1, NMI,
PBX3, PCSK7, PDSS2, PIK3C2B, PPM1G, PRKCD, PRRC1, RAB21, RAB4B, RNF144A, RPS6KC1, SEMA4A, SIAH2, SLC25A13, SLC25A24, SLC26A6, SLC35H1, SLC4A2, SLC7A7, SMARCAL1, SMYD5, SRP54, STAC, TCTN2, TEFM,
TEX30, TFAP4, TGIF1, THOP1, TMED1, TNKS2, TNRC6B, TOPORS, TRAIP, TRAPPC14, TRMT2A, TRPM2, UNC93B1, USP32, USP5, VILL, VPS28, WDR47, WDR91, ZBTB5, ZC3H12A, ZDHHC6, ZFP30, ZNF408
